# Cobimetinib_NCI-H596

Organism: Homo sapiens
Source: Harmonizome dataset Tahoe Therapeutics Tahoe 100M Perturbation Atlas
Set type: drug perturbation
Association: gene-drug perturbation associations by differential expression of gene following drug perturbation
Measurement: gene expression by RNA-seq

Cobimetinib perturbation in NCI-H596 cell line (Tahoe Therapeutics)

Increased expression (21):
ARHGAP32 UBR5 ERC1 PPFIBP1 EGFR B2M ROBO2 PKM AKAP12 MKLN1 AHNAK IMMP2L GOLGA4 NKD1 BRAF NF1 STC1 NCKAP5 ZNF292 MYO1E GLS2

Decreased expression (22):
- SERPINE1 (serpin family E member 1)
- GBE1 (1,4-alpha-glucan branching enzyme 1)
- NDRG1 (N-myc downstream regulated 1)
- GAPDH (glyceraldehyde-3-phosphate dehydrogenase)
- PTMA (prothymosin alpha)
- PABPC1 (poly(A) binding protein cytoplasmic 1)
- VIM (vimentin)
- FNDC3B (fibronectin type III domain containing 3B)
- HSP90B1 (heat shock protein 90 beta family member 1)
- CD55 (CD55 molecule (Cromer blood group))
- EFNA5 (ephrin A5)
- TMSB10 (thymosin beta 10)
- HSP90AB1 (heat shock protein 90 alpha family class B member 1)
- HSPA5 (heat shock protein family A (Hsp70) member 5)
- CTNNB1 (catenin beta 1)
- FN1 (fibronectin 1)
- TPT1 (tumor protein, translationally-controlled 1)
- LSAMP (limbic system associated membrane protein)
- TRIQK (triple QxxK/R motif containing)
- ASPH (aspartate beta-hydroxylase)
- ERRFI1 (ERBB receptor feedback inhibitor 1)
- ERO1A (endoplasmic reticulum oxidoreductase 1 alpha)
